Organism: Homo sapiens
Source: Harmonizome dataset LINCS L1000 CMAP CRISPR Knockout Consensus Signatures
Set type: gene perturbation
Association: gene-gene associations by differential expression of gene A following perturbation of gene B
Measurement: gene expression by L1000 assay

Increased expression (249):
HSPB1, SLPI, S100A8, COG7, LCN2, HS2ST1, S100A9, PLK1, WDR7, MAGEA3, SLC39A8, KLK10, SKAP2, VNN1, BHMT, BPHL, ARG1, RSL1D1, EVI2A, S100A7, CTTN, KYNU, SLC38A2, CSTA, S100A12,
BMP4, PSMF1, CCN2, CRELD2, CLEC2B, ARHGEF28, MT1HL1, MT1H, SGCE, KLK7, UQCRH, CARHSP1, HAL, THBS1, TPM4, ADGRG6, CRISP3, UBFD1, HSD11B2, EAF2, HTRA1, ATP8B1, MT2A, CD55, MYH10,
MRPL18, ACAT2, BRCA1, ALCAM, DDX11, ERI2, WASHC4, MAL, H2BC5, UPK1B, DEFB1, ANKRD28, CLDN10, HBD, KLK8, MT1G, MED6, ELF3, HSPA6, IGFBP1, C7, MT1X, NPIPB3, PRG2, NDUFAB1,
GNPTAB, NPTX2, MRPS16, S100P, CHST15, ZNF160, WFDC1, GSTM3, EIF3I, NSG1, HSPA1A, PPT1, DNAJC12, CMAHP, MFAP3L, MPO, PPBP, IL10RB, ABHD4, PIGP, CMC2, GUCY2C, APOC1, ZNF185, KRT10,
BAMBI, RPA3, LAGE3, ADGRE1, CGA, PRSS21, RPS27L, CHAC1, TNFSF4, SOX10, LYL1, WWC1, MAMLD1, ALPP, CDC42SE1, MMP12, AKAP9, NUDT4, CEBPA, VAMP8, IFRD2, LXN, TDO2, NVL, GADD45A,
METTL9, KCTD12, CLC, COLEC11, THBS2, SLC31A2, RRAGA, SERPINB2, MRPS18B, NFE2, ATF3, SOCS2, PDZK1IP1, FANCA, LST1, HSD17B7, KLK11, GNG5, F2RL1, RIN3, INHBB, BBOX1, REXO5, AKIP1, COL10A1,
VSIG4, SSR1, MSR1, SRGN, TIMM22, CLDN1, TSPO, PF4, KLF10, MAGEA12, ICAM2, BMX, CNIH4, SH3GLB1, ERG, CLGN, ZNF91, STXBP2, TNFAIP2, SNCA, BCL2A1, PAH, SCEL, CDS2, HPRT1,
HIRIP3, OSBPL8, TLR5, FCGR2B, CALB1, PLPBP, EDN1, DMTF1, BST1, ICAM3, ALOX5, PNO1, TSPAN31, RAB11FIP1, CRK, RFC2, ATP5F1C, PSMA5, NEU1, CDC42, DEFA4, SH3GL2, GDPD3, FERMT1, MCUR1,
NPR1, TNFSF10, AUP1, ELANE, DCTN5, CASP10, HOXD1, SH3TC1, STK10, HSPA2, ALG8, PGK1, PYCARD, ZNF721, NPAS2, CYTIP, TMEM14B, RNASE2, PLXNB2, MT1F, GOLT1B, COMMD9, PHACTR4, GUSBP3, CXADR,
HOXD3, CGGBP1, PIEZO1, PRB1, ATP10B, C8orf33, F5, NUAK1, PLIN3, DARS2, H2AC6, ATP6V0B, EEF1E1, NQO2, MYRF, MARCKS, STEAP1, UBE2NL, GARRE1, TCP1, OSBPL9, ATP6V1A, GGCX, ABCC1

Decreased expression (250):
FIS1, PTN, SPRED2, GRIA2, IFI44L, TFF3, MX1, IFIT1, SFRP1, NTRK2, GNAS, ISG15, APLP2, TGFBI, LYN, AZGP1, ADO, GSTT1, NES, GOLM1, LRIG1, MYBPC1, PRDX2, TNC, MGP,
LPAR1, SOX11, CXCL14, SPARCL1, LGALS1, FABP7, IFI27, LGR5, FGF13, IFI6, LY6E, IGFBP5, SCD5, HERC6, BEX1, DUSP5, SETBP1, AKAP7, FAM3C, FBN2, MOXD1, RPS4Y1, OGN, EFNB2, NIBAN1,
SLC16A1, CHRDL1, NFASC, LOXL1, CAPN6, ALDH7A1, TBX3, KRT19, EEF1A2, MSX1, TFF1, EMP1, RNASE1, CDC20, FMOD, CTSH, PDZK1, PLAAT4, ELAPOR1, DES, TTN, HLA-B, EGR2, AKAP8, SERPINA1,
ACADVL, KCNJ2, PBXIP1, GNA11, IGFBP6, BIN1, PTCH1, MGLL, TNIK, MTCL1, PCSK5, MEOX2, HEPH, RTN2, SI, KCNE4, DCLK1, DDX60, CTNNA2, SLC26A3, PLTP, OLFM4, STK26, NETO2, ITGA7,
RET, MFAP4, COL1A2, C1R, FCGRT, JUND, CRABP1, COL14A1, ANK2, CYP2B6, PHYH, FBLN1, ACSL5, SLC6A8, POSTN, TRIM22, CD320, AMDHD2, DMPK, ALDH1A2, ANXA5, MKNK1, SH3GLB2, ZBTB18, IRF9,
KLHL41, PLXNA2, STC2, SLC4A4, ST14, OAS3, SACS, PRKCB, GABARAPL1, MDK, MFHAS1, SPRY2, HSD17B2, BST2, CDS1, RAB40B, TMEM158, MFAP5, KANK2, EDN3, PYROXD1, HLA-C, XAF1, TMEM255A, GOLIM4,
TMSB15A, CTSZ, TYMS, RGS5, MET, SUCLG2, FHL1, FXYD6, NOVA1, ADGRL3, IFI44, KDM5A, GEM, SKP2, PTPRE, SEMA6A, VEGFA, AUTS2, AKT1, ZIC1, ENPP2, PCDH17, IGFBP2, PGC, SPARC,
TIMP1, ENTREP1, TNNC2, C1S, SHOX2, FNBP1, PENK, ATP1A2, PMP22, MAGED1, COL15A1, IGF1, PRUNE2, RYR1, HSPB8, CPQ, HLA-A, TCF4, DKK3, NRN1, PCP4, GPC3, CCN3, GATM, ACTN2,
PLCE1, COL6A2, PBX1, VIM, TNNC1, CHI3L1, FGFR1, CDC42EP3, CDH1, LGMN, TRIO, MAN2A1, DUT, THBS4, FXYD3, ABCB1, CKM, PDE4DIP, RASA4, MEP1A, AGAP1, REV3L, IL17RB, SDC2, ACTA1,
QDPR, MYL2, ALDH3A1, RAPSN, CCND2, SEPTIN10, LMO3, GLG1, OAS1, SELENOP, FGF9, FOXG1, FCER2, ACTC1, TLE4, MXRA7, TSPYL5, ARNT2, TAC1, ISL1, RSAD2, CSRP2, MAPK6, SUB1, CACNA2D2

Gene list: CHST1
carbohydrate (keratan sulfate Gal-6) sulfotransferase 1. This locus encodes a member of the keratin sulfotransferase family of proteins. The encoded enzyme catalyzes the sulfation of the proteoglycan keratin. [provided by RefSeq, Aug 2011] (NCBI Entrez Gene Database, 8534)
Link: https://ncbi.nlm.nih.gov/gene/8534
